Organism: Homo sapiens
Source: Harmonizome dataset CM4AI KOLF21J CRISPRi Gene Perturbation Atlas
Set type: gene perturbation
Association: gene-gene perturbation associations by differential expression of gene A following perturbation of gene B
Measurement: gene expression by RNA-seq

Increased expression (204):
HINT3, TXNDC2, TSGA13, UGT1A8, PDYN, HES5, SSTR1, MYBPC3, IQCJ, KCNJ1, CELF3, OR52A5, ELAVL4, FPR1, GJA5, ALB, TNFRSF13B, DNAJC5G, SLC26A4, SLC26A1, ZNF208, FETUB, FAM156A, OPRL1, CASP4,
CRYAA, CHRNB3, FAM181B, NR4A3, ALDH8A1, BTBD16, PODN, WFDC11, GALR2, ADH7, RPE65, TAS2R1, SHCBP1L, GPR21, PECAM1, OR2AJ1, PSCA, CELA1, TMEM121, LKAAEAR1, COXFA4L3, BNIP5, CLXN, SELE, GBP6,
YIPF7, AVPR1A, ACER1, SPEM1, RHCG, CPLANE2, H2BW2, TEX53, SPEGNB, PPIAP39, NOTCH2NLB, H3C13, H4C14, SMIM43, MYMK, TEX13D, MYZAP, ADRB1, ASB4, CD79A, FCER2, CHRD, ERVFRD-1, ITK, IRF5,
CLDN9, TUBA3D, LIPC, C10orf67, TFEC, ZNF441, UGT2B4, HTR3C, OR2D2, IL1R2, CDK5R2, FAM186B, UBL4B, HBQ1, OR2A5, ADGRA1, MAB21L2, DRD4, KCNN4, TEKT5, TEKT2, HELT, C8orf89, KLK14, KLK11,
IL36R, SLC6A17, THTPA, AQP6, CYP2C18, ANKRD63, SCML1, ART1, C2orf66, PRM1, WFDC6, KLK12, CATIP, FBXO40, TRIM7, ORM2, HLA-G, GAS2L2, CCNA1, SYT5, FCER1G, GOLGA8Q, CFI, MOS, LHX2,
CDRT15L2, PTPN22, CTXN2, TF, THEMIS2, CDH17, ZIM2, SLC6A20, HIGD2B, NLRP14, FNDC8, AOC1, TMPRSS13, CD8A, TCF21, PRSS55, PADI1, NUTM2A, CIB3, TTC36, NUTM2F, ANKRD33, KRT13, TMIGD3, APOL1,
OR56A3, DCST1, CD80, KCNK7, FGF10, KRT40, C5orf46, PCDHGB5, VAX2, FAXC, YPEL4, RABIF, FOXK2, ESF1, TRAPPC11, ZNF708, ATF1, UPK2, CLEC11A, BACH2, SLC25A20, STT3A, IKZF4, MAZ, CDYL,
EEF1A1, UXT, NPAS2, CD44, SPMIP10, ESRRB, AZIN1, CCDC186, EAF1, PELI1, NAT14, MAPRE3, PDE2A, ZNF83, ZKSCAN8, PIK3C2B, STAG2, CYBRD1, MANF, GIGYF1, AP4M1, PLEKHG4B, TRAPPC13, TRIM25, NOC3L,
CSDE1, DBI, IAH1, GNAI2

Decreased expression (89):
- ANK3 (ankyrin 3)
- FBP2 (fructose-bisphosphatase 2)
- SCN10A (sodium voltage-gated channel alpha subunit 10)
- TMEM132E (transmembrane protein 132E)
- SV2C (synaptic vesicle glycoprotein 2C)
- LRTM3 (leucine rich repeat transmembrane protein 3)
- ZMAT5 (zinc finger matrin-type 5)
- NACA2 (nascent polypeptide associated complex subunit alpha 2)
- MAGEB17 (MAGE family member B17)
- CHRNG (cholinergic receptor nicotinic gamma subunit)
- CD1D (CD1d molecule)
- LRRC10B (leucine rich repeat containing 10B)
- MCRS1 (microspherule protein 1)
- BAMBI (BMP and activin membrane bound inhibitor)
- CD68 (CD68 molecule)
- LRRC61 (leucine rich repeat containing 61)
- NFE2 (nuclear factor, erythroid 2)
- CCDC83 (coiled-coil domain containing 83)
- OVOL3 (ovo like zinc finger 3)
- ART4 (ADP-ribosyltransferase 4 (inactive) (Dombrock blood group))
- PLTP (phospholipid transfer protein)
- CATSPERT (catsper channel auxiliary subunit tau)
- CSP2 (CS pseudogene 2)
- SLC36A2 (solute carrier family 36 member 2)
- TWNK (twinkle mtDNA helicase)
- NRG3 (neuregulin 3)
- CNTN6 (contactin 6)
- KRABD2 (KRAB domain containing 2)
- DIAPH1 (diaphanous related formin 1)
- MBTD1 (mbt domain containing 1)
- RHBDL1 (rhomboid like 1)
- PCDH12 (protocadherin 12)
- GALNTL6 (polypeptide N-acetylgalactosaminyltransferase like 6)
- BARD1 (BRCA1 associated RING domain 1)
- IFI35 (interferon induced protein 35)
- DHTKD1 (dehydrogenase E1 and transketolase domain containing 1)
- ZDHHC11B (zDHHC palmitoyltransferase 11B (putative))
- GPR12 (G protein-coupled receptor 12)
- PYDC1 (pyrin domain containing 1)
- ZBBX (zinc finger B-box domain containing)
- ZNF787 (zinc finger protein 787)
- GPC6 (glypican 6)
- CCDC172 (coiled-coil domain containing 172)
- ZNF404 (zinc finger protein 404)
- AKR1E2 (aldo-keto reductase family 1 member E2)
- NDUFV3 (NADH:ubiquinone oxidoreductase subunit V3)
- A2ML1 (alpha-2-macroglobulin like 1)
- FMNL2 (formin like 2)
- CYB5R5 (cytochrome b5 reductase 5 (putative))
- ACYP2 (acylphosphatase 2)
- HAPSTR1 (HUWE1 associated protein modifying stress responses)
- H3C8 (H3 clustered histone 8)
- PXDN (peroxidasin)
- ZNF454 (zinc finger protein 454)
- CADM3 (cell adhesion molecule 3)
- ZSCAN23 (zinc finger and SCAN domain containing 23)
- MPP7 (MAGUK p55 scaffold protein 7)
- ING1 (inhibitor of growth family member 1)
- ZNF432 (zinc finger protein 432)
- ZNF300 (zinc finger protein 300)
- UGT3A2 (UDP glycosyltransferase family 3 member A2)
- B3GALNT2 (beta-1,3-N-acetylgalactosaminyltransferase 2)
- SV2B (synaptic vesicle glycoprotein 2B)
- ETFBKMT (electron transfer flavoprotein subunit beta lysine methyltransferase)
- FSTL5 (follistatin like 5)
- MID2 (midline 2)
- TAFA2 (TAFA chemokine like family member 2)
- CDC42EP5 (CDC42 effector protein 5)
- UFM1 (ubiquitin fold modifier 1)
- RFX8 (regulatory factor X8)
- MST1 (macrophage stimulating 1)
- SLC11A1 (solute carrier family 11 member 1)
- TMEM79 (transmembrane protein 79)
- LRRIQ3 (leucine rich repeats and IQ motif containing 3)
- PIK3C3 (phosphatidylinositol 3-kinase catalytic subunit type 3)
- MFAP4 (microfibril associated protein 4)
- SCARF1 (scavenger receptor class F member 1)
- ANKRD31 (ankyrin repeat domain 31)
- ZNF552 (zinc finger protein 552)
- LRRC4 (leucine rich repeat containing 4)
- USP15 (ubiquitin specific peptidase 15)
- NUDT14 (nudix hydrolase 14)
- IGFBP3 (insulin like growth factor binding protein 3)
- RPS6KB1 (ribosomal protein S6 kinase B1)
- FBXW11 (F-box and WD repeat domain containing 11)
- CHST12 (carbohydrate sulfotransferase 12)
- WDCP (WD repeat and coiled coil containing)
- ANAPC5 (anaphase promoting complex subunit 5)
- EPOR (erythropoietin receptor)

Set: RB1CC1
RB1-inducible coiled-coil 1. The protein encoded by this gene interacts with signaling pathways to coordinately regulate cell growth, cell proliferation, apoptosis, autophagy, and cell migration. This tumor suppressor also enhances retinoblastoma 1 gene expression in cancer cells. Alternative splicing results in multiple transcript variants encoding distinct isoforms. [provided by RefSeq, Nov 2009] (NCBI Entrez Gene Database, 9821)
